Organism: Homo sapiens
Source: Enrichr library LINCS L1000 Chem Pert
Set type: genes differentially expressed after treatment with a drug or compound
Resource: https://clue.io/

Up-regulated or higher (6):
BABAM2, BNC2, CEP83, ERBB3, GYS1, ZNF862

Down-regulated or lower (10):
- ALDH3A1 (aldehyde dehydrogenase 3 family member A1)
- CBFA2T2 (CBFA2/RUNX1 partner transcriptional co-repressor 2)
- DTX2 (deltex E3 ubiquitin ligase 2)
- EXT1 (exostosin glycosyltransferase 1)
- KLHL9 (kelch like family member 9)
- NCKAP1 (NCK associated protein 1)
- PDE4DIP (phosphodiesterase 4D interacting protein)
- PRAMEF11 (PRAME family member 11)
- PRKCI (protein kinase C iota)
- TBC1D1 (TBC1 domain family member 1)

Gene set: CPC012 VCAP 24H-BRD-A74771556-10.0
